# Ivermectin_NCI-H460

Organism: Homo sapiens
Source: Harmonizome dataset Tahoe Therapeutics Tahoe 100M Perturbation Atlas
Set type: drug perturbation
Association: gene-drug perturbation associations by differential expression of gene following drug perturbation
Measurement: gene expression by RNA-seq

Ivermectin perturbation in NCI-H460 cell line (Tahoe Therapeutics)

Increased expression (100):
- MCL1 (MCL1 apoptosis regulator, BCL2 family member)
- FN1 (fibronectin 1)
- EFNA5 (ephrin A5)
- GBE1 (1,4-alpha-glucan branching enzyme 1)
- IGFBP3 (insulin like growth factor binding protein 3)
- GPRC5A (G protein-coupled receptor class C group 5 member A)
- SLC2A3 (solute carrier family 2 member 3)
- ERRFI1 (ERBB receptor feedback inhibitor 1)
- HERC4 (HECT and RLD domain containing E3 ubiquitin protein ligase 4)
- LIMCH1 (LIM and calponin homology domains 1)
- MSN (moesin)
- PHLDA1 (pleckstrin homology like domain family A member 1)
- ESYT2 (extended synaptotagmin 2)
- TNFAIP3 (TNF alpha induced protein 3)
- CRIM1 (cysteine rich transmembrane BMP regulator 1)
- FAM13A (family with sequence similarity 13 member A)
- FNDC3B (fibronectin type III domain containing 3B)
- KMT2C (lysine methyltransferase 2C)
- USP34 (ubiquitin specific peptidase 34)
- VMP1 (vacuole membrane protein 1)
- KMT2E (lysine methyltransferase 2E (inactive))
- PPFIBP1 (PPFIB scaffold protein 1)
- FNIP1 (folliculin interacting protein 1)
- PICALM (phosphatidylinositol binding clathrin assembly protein)
- COL4A6 (collagen type IV alpha 6 chain)
- PTPN12 (protein tyrosine phosphatase non-receptor type 12)
- ERO1A (endoplasmic reticulum oxidoreductase 1 alpha)
- AGAP1 (ArfGAP with GTPase domain, ankyrin repeat and PH domain 1)
- NCOR2 (nuclear receptor corepressor 2)
- COPA (coat protein complex I subunit alpha)
- KDM6A (lysine demethylase 6A)
- ELL2 (elongation factor for RNA polymerase II 2)
- HIVEP2 (HIVEP zinc finger 2)
- PTEN (phosphatase and tensin homolog)
- DNER (delta/notch like EGF repeat containing)
- ATP13A3 (ATPase 13A3)
- SDK1 (sidekick cell adhesion molecule 1)
- ZNF638 (zinc finger protein 638)
- RTN4 (reticulon 4)
- NDRG1 (N-myc downstream regulated 1)
- FLNB (filamin B)
- ANXA1 (annexin A1)
- UBA6 (ubiquitin like modifier activating enzyme 6)
- MTR (5-methyltetrahydrofolate-homocysteine methyltransferase)
- SCD (stearoyl-CoA desaturase)
- CITED2 (Cbp/p300 interacting transactivator with ED-rich tail 2)
- PCBP2 (poly(rC) binding protein 2)
- CD46 (CD46 molecule)
- AVL9 (AVL9 cell migration associated)
- SEC31A (SEC31 homolog A, COPII component)
- EPB41L3 (erythrocyte membrane protein band 4.1 like 3)
- HELZ (helicase with zinc finger)
- IGF2BP3 (insulin like growth factor 2 mRNA binding protein 3)
- NGLY1 (N-glycanase 1)
- AKT3 (AKT serine/threonine kinase 3)
- NIPA1 (NIPA magnesium transporter 1)
- ITPRID2 (ITPR interacting domain containing 2)
- PHF21A (PHD finger protein 21A)
- MGAT5 (alpha-1,6-mannosylglycoprotein 6-beta-N-acetylglucosaminyltransferase)
- TRIO (trio Rho guanine nucleotide exchange factor)
- CEP170 (centrosomal protein 170)
- PYGL (glycogen phosphorylase L)
- RUNX1 (RUNX family transcription factor 1)
- RBPJ (recombination signal binding protein for immunoglobulin kappa J region)
- NBAS (NBAS subunit of NRZ tethering complex)
- BIRC6 (baculoviral IAP repeat containing 6)
- LAMA5 (laminin subunit alpha 5)
- NBEAL1 (neurobeachin like 1)
- NUP58 (nucleoporin 58)
- FAM219A (family with sequence similarity 219 member A)
- GIGYF2 (GRB10 interacting GYF protein 2)
- PRELID2 (PRELI domain containing 2)
- ANXA5 (annexin A5)
- ANKRD36 (ankyrin repeat domain 36)
- P4HB (prolyl 4-hydroxylase subunit beta)
- ASCC3 (activating signal cointegrator 1 complex subunit 3)
- UBAP2L (ubiquitin associated protein 2 like)
- SEC24A (SEC24 homolog A, COPII component)
- HYOU1 (hypoxia up-regulated 1)
- MFF (mitochondrial fission factor)
- TNIP1 (TNFAIP3 interacting protein 1)
- CHD1L (chromodomain helicase DNA binding protein 1 like)
- FAT1 (FAT atypical cadherin 1)
- STC2 (stanniocalcin 2)
- PDGFA (platelet derived growth factor subunit A)
- DDX60 (DExD/H-box helicase 60)
- RPL3 (ribosomal protein L3)
- EZR (ezrin)
- HDAC4 (histone deacetylase 4)
- DENND1A (DENN domain containing 1A)
- BNIP3L (BCL2 interacting protein 3 like)
- ADAMTS6 (ADAM metallopeptidase with thrombospondin type 1 motif 6)
- CDC73 (cell division cycle 73)
- TBC1D8 (TBC1 domain family member 8)
- BTAF1 (B-TFIID TATA-box binding protein associated factor 1)
- CTBP2 (C-terminal binding protein 2)
- COG5 (component of oligomeric golgi complex 5)
- EGLN1 (egl-9 family hypoxia inducible factor 1)
- USP9X (ubiquitin specific peptidase 9 X-linked)
- SMG1 (SMG1 nonsense mediated mRNA decay associated PI3K related kinase)

Decreased expression (100):
- PDE4D (phosphodiesterase 4D)
- CD55 (CD55 molecule (Cromer blood group))
- GAPDH (glyceraldehyde-3-phosphate dehydrogenase)
- CYP1B1 (cytochrome P450 family 1 subfamily B member 1)
- TMSB10 (thymosin beta 10)
- FTL (ferritin light chain)
- RPLP1 (ribosomal protein lateral stalk subunit P1)
- VIM (vimentin)
- PTMA (prothymosin alpha)
- COL5A2 (collagen type V alpha 2 chain)
- CDH11 (cadherin 11)
- SMYD3 (SET and MYND domain containing 3)
- TPT1 (tumor protein, translationally-controlled 1)
- RPL12 (ribosomal protein L12)
- PDE10A (phosphodiesterase 10A)
- RPS6 (ribosomal protein S6)
- PLCB1 (phospholipase C beta 1)
- SPOCK1 (SPARC (osteonectin), cwcv and kazal like domains proteoglycan 1)
- RPL23 (ribosomal protein L23)
- PSD3 (pleckstrin and Sec7 domain containing 3)
- P3H2 (prolyl 3-hydroxylase 2)
- NALF1 (NALCN channel auxiliary factor 1)
- HSPA5 (heat shock protein family A (Hsp70) member 5)
- HSP90AA1 (heat shock protein 90 alpha family class A member 1)
- RPS8 (ribosomal protein S8)
- NAP1L1 (nucleosome assembly protein 1 like 1)
- SLC7A11 (solute carrier family 7 member 11)
- TXNRD1 (thioredoxin reductase 1)
- DPP10 (dipeptidyl peptidase like 10)
- RPS24 (ribosomal protein S24)
- RPL37A (ribosomal protein L37a)
- RPS12 (ribosomal protein S12)
- RPL19 (ribosomal protein L19)
- ASPH (aspartate beta-hydroxylase)
- RPL35A (ribosomal protein L35a)
- TFPI2 (tissue factor pathway inhibitor 2)
- PDE3A (phosphodiesterase 3A)
- RPS27A (ribosomal protein S27a)
- RPL31 (ribosomal protein L31)
- S100A6 (S100 calcium binding protein A6)
- RPLP0 (ribosomal protein lateral stalk subunit P0)
- RPL26 (ribosomal protein L26)
- RPL34 (ribosomal protein L34)
- RPS19 (ribosomal protein S19)
- HSPD1 (heat shock protein family D (Hsp60) member 1)
- KYNU (kynureninase)
- PITPNC1 (phosphatidylinositol transfer protein cytoplasmic 1)
- HNRNPA2B1 (heterogeneous nuclear ribonucleoprotein A2/B1)
- PLEKHA5 (pleckstrin homology domain containing A5)
- GDA (guanine deaminase)
- ANTXR1 (ANTXR cell adhesion molecule 1)
- MT2A (metallothionein 2A)
- GNAS (GNAS complex locus)
- RPL36A (ribosomal protein L36a)
- ACTG1 (actin gamma 1)
- RPS3 (ribosomal protein S3)
- TM4SF1 (transmembrane 4 L six family member 1)
- RPL11 (ribosomal protein L11)
- RACK1 (receptor for activated C kinase 1)
- CXCL8 (C-X-C motif chemokine ligand 8)
- PRKN (parkin RBR E3 ubiquitin protein ligase)
- RPL36 (ribosomal protein L36)
- RPS14 (ribosomal protein S14)
- COL8A1 (collagen type VIII alpha 1 chain)
- RPL9 (ribosomal protein L9)
- RPS27 (ribosomal protein S27)
- RPL38 (ribosomal protein L38)
- SLC7A2 (solute carrier family 7 member 2)
- RPL37 (ribosomal protein L37)
- B2M (beta-2-microglobulin)
- RPLP2 (ribosomal protein lateral stalk subunit P2)
- S100A10 (S100 calcium binding protein A10)
- RPL35 (ribosomal protein L35)
- NCOA7 (nuclear receptor coactivator 7)
- RPL7A (ribosomal protein L7a)
- SRGN (serglycin)
- NUCKS1 (nuclear casein kinase and cyclin dependent kinase substrate 1)
- PM20D1 (peptidase M20 domain containing 1)
- RPS29 (ribosomal protein S29)
- AKR1C1 (aldo-keto reductase family 1 member C1)
- RPS25 (ribosomal protein S25)
- SH3KBP1 (SH3 domain containing kinase binding protein 1)
- RPS21 (ribosomal protein S21)
- RPL13A (ribosomal protein L13a)
- HSP90AB1 (heat shock protein 90 alpha family class B member 1)
- RPL5 (ribosomal protein L5)
- RPS23 (ribosomal protein S23)
- BASP1 (brain abundant membrane attached signal protein 1)
- PRDX1 (peroxiredoxin 1)
- EIF1 (eukaryotic translation initiation factor 1)
- CDH13 (cadherin 13)
- RPS16 (ribosomal protein S16)
- LSAMP (limbic system associated membrane protein)
- RPL32 (ribosomal protein L32)
- RGS2 (regulator of G protein signaling 2)
- SERBP1 (SERPINE1 mRNA binding protein 1)
- TMSB4X (thymosin beta 4 X-linked)
- CALM1 (calmodulin 1)
- NRCAM (neuronal cell adhesion molecule)
- SLC25A5 (solute carrier family 25 member 5)
